Organism: Homo sapiens
Source: Enrichr library LINCS L1000 Chem Pert
Set type: genes differentially expressed after treatment with a drug or compound
Resource: https://clue.io/

Up-regulated or higher (142):
- ABI2 (abl interactor 2)
- ACAA2 (acetyl-CoA acyltransferase 2)
- ACTL8 (actin like 8)
- ADAM17 (ADAM metallopeptidase domain 17)
- AFF1 (ALF transcription elongation factor 1)
- AKR1B1 (aldo-keto reductase family 1 member B)
- ALDH7A1 (aldehyde dehydrogenase 7 family member A1)
- ANK2 (ankyrin 2)
- AOX1 (aldehyde oxidase 1)
- APOE (apolipoprotein E)
- AQP1 (aquaporin 1 (Colton blood group))
- ARFGAP1 (ARF GTPase activating protein 1)
- ARHGAP12 (Rho GTPase activating protein 12)
- ARL4A (ARF like GTPase 4A)
- ARMC6 (armadillo repeat containing 6)
- ARSD (arylsulfatase D)
- ATP1B1 (ATPase Na+/K+ transporting subunit beta 1)
- ATP2B3 (ATPase plasma membrane Ca2+ transporting 3)
- AURKA (aurora kinase A)
- CA3 (carbonic anhydrase 3)
- CACNA1I (calcium voltage-gated channel subunit alpha1 I)
- CALM1 (calmodulin 1)
- CALU (calumenin)
- CASP5 (caspase 5)
- CAST (calpastatin)
- CCDC177 (coiled-coil domain containing 177)
- CCDC30 (coiled-coil domain containing 30)
- CCND2 (cyclin D2)
- CDH3 (cadherin 3)
- CEP68 (centrosomal protein 68)
- CEP83 (centrosomal protein 83)
- CHAC1 (ChaC glutathione specific gamma-glutamylcyclotransferase 1)
- CHRNA3 (cholinergic receptor nicotinic alpha 3 subunit)
- CLU (clusterin)
- CNOT4 (CCR4-NOT transcription complex subunit 4)
- COTL1 (coactosin like F-actin binding protein 1)
- CRYGA (crystallin gamma A)
- CRYGB (crystallin gamma B)
- CRYGC (crystallin gamma C)
- CSNK1G1 (casein kinase 1 gamma 1)
- CYCS (cytochrome c, somatic)
- CYLD (CYLD lysine 63 deubiquitinase)
- CYP2E1 (cytochrome P450 family 2 subfamily E member 1)
- DCSTAMP (dendrocyte expressed seven transmembrane protein)
- DCUN1D4 (defective in cullin neddylation 1 domain containing 4)
- DDB2 (damage specific DNA binding protein 2)
- DDX28 (DEAD-box helicase 28)
- DICER1 (dicer 1, ribonuclease III)
- DIMT1 (DIM1 rRNA methyltransferase and ribosome maturation factor)
- DTNA (dystrobrevin alpha)
- DTX2 (deltex E3 ubiquitin ligase 2)
- DYNLT3 (dynein light chain Tctex-type 3)
- EI24 (EI24 autophagy associated transmembrane protein)
- ELAVL2 (ELAV like RNA binding protein 2)
- ELOVL6 (ELOVL fatty acid elongase 6)
- ENC1 (ectodermal-neural cortex 1)
- ENDOU (endonuclease, poly(U) specific)
- ENSA (endosulfine alpha)
- EPB41L2 (erythrocyte membrane protein band 4.1 like 2)
- EPRS1 (glutamyl-prolyl-tRNA synthetase 1)
- EXOSC4 (exosome component 4)
- FAM163A (family with sequence similarity 163 member A)
- FOXC2 (forkhead box C2)
- FOXL1 (forkhead box L1)
- FSD1 (fibronectin type III and SPRY domain containing 1)
- GLO1 (glyoxalase I)
- GMDS (GDP-mannose 4,6-dehydratase)
- GNL3L (G protein nucleolar 3 like)
- H2BC8 (H2B clustered histone 8)
- HAVCR1 (hepatitis A virus cellular receptor 1)
- HOMER2 (homer scaffold protein 2)
- HSPH1 (heat shock protein family H (Hsp110) member 1)
- HUNK (hormonally up-regulated Neu-associated kinase)
- HUS1 (HUS1 checkpoint clamp component)
- IGFBP1 (insulin like growth factor binding protein 1)
- IGHM (immunoglobulin heavy constant mu)
- IGHMBP2 (immunoglobulin mu DNA binding protein 2)
- IL12A (interleukin 12A)
- IL6ST (interleukin 6 cytokine family signal transducer)
- INVS (inversin)
- ITGB3BP (integrin subunit beta 3 binding protein)
- ITIH4 (inter-alpha-trypsin inhibitor heavy chain 4)
- KAZN (kazrin, periplakin interacting protein)
- KCND3 (potassium voltage-gated channel subfamily D member 3)
- KLHL20 (kelch like family member 20)
- LEPR (leptin receptor)
- MAGI1 (membrane associated guanylate kinase, WW and PDZ domain containing 1)
- MAPRE3 (microtubule associated protein RP/EB family member 3)
- MCTP1 (multiple C2 and transmembrane domain containing 1)
- MELK (maternal embryonic leucine zipper kinase)
- MIA2 (MIA SH3 domain ER export factor 2)
- MLEC (malectin)
- MPC2 (mitochondrial pyruvate carrier 2)
- MPZL1 (myelin protein zero like 1)
- MTCL1 (microtubule crosslinking factor 1)
- NFIB (nuclear factor I B)
- NOSIP (nitric oxide synthase interacting protein)
- NOX4 (NADPH oxidase 4)
- NPAS2 (neuronal PAS domain protein 2)
- NPPB (natriuretic peptide B)
- NR0B1 (nuclear receptor subfamily 0 group B member 1)
- NR0B2 (nuclear receptor subfamily 0 group B member 2)
- NR1H2 (nuclear receptor subfamily 1 group H member 2)
- NR4A3 (nuclear receptor subfamily 4 group A member 3)
- NT5C (5', 3'-nucleotidase, cytosolic)
- NTRK2 (neurotrophic receptor tyrosine kinase 2)
- ODR4 (odr-4 GPCR localization factor homolog)
- PATJ (PATJ crumbs cell polarity complex component)
- PCLAF (PCNA clamp associated factor)
- PHKA1 (phosphorylase kinase regulatory subunit alpha 1)
- PHKB (phosphorylase kinase regulatory subunit beta)
- PPFIBP2 (PPFIB scaffold protein 2)
- PPP1CA (protein phosphatase 1 catalytic subunit alpha)
- PPP1R14B (protein phosphatase 1 regulatory inhibitor subunit 14B)
- PRPF18 (pre-mRNA processing factor 18)
- PSMB5 (proteasome 20S subunit beta 5)
- PTK2B (protein tyrosine kinase 2 beta)
- QKI (QKI, KH domain containing RNA binding)
- RASA1 (RAS p21 protein activator 1)
- RBKS (ribokinase)
- RELB (RELB proto-oncogene, NF-kB subunit)
- RFC5 (replication factor C subunit 5)
- RNF34 (ring finger protein 34)
- RTN3 (reticulon 3)
- SMC1A (structural maintenance of chromosomes 1A)
- SMYD3 (SET and MYND domain containing 3)
- STXBP1 (syntaxin binding protein 1)
- SULT1E1 (sulfotransferase family 1E member 1)
- TAF6 (TATA-box binding protein associated factor 6)
- TBC1D1 (TBC1 domain family member 1)
- TCERG1 (transcription elongation regulator 1)
- TGFB2 (transforming growth factor beta 2)
- TM4SF1 (transmembrane 4 L six family member 1)
- TM9SF1 (transmembrane 9 superfamily member 1)
- TMEM156 (transmembrane protein 156)
- TPSB2 (tryptase beta 2)
- TXNRD1 (thioredoxin reductase 1)
- UBQLN2 (ubiquilin 2)
- USP15 (ubiquitin specific peptidase 15)
- VAMP3 (vesicle associated membrane protein 3)
- YME1L1 (YME1 like 1 ATPase)
- ZNF10 (zinc finger protein 10)

Down-regulated or lower (70):
ABHD5 ADCY2 AICDA AKR1C1 ANO10 ANXA5 AP1S2 APEH ARHGAP35 ARHGEF2 ARPP19 ARTN ASGR2 ASPH ATP6V1D ATXN7L1 B4GALT7 BBX CACNB1 CD2BP2 CD68 CD69 CD86 CD93 CDK2
CEBPE CEP97 CGREF1 CHD4 CIB2 CLPP CNTLN COL18A1 CPNE6 CPSF7 CREBZF CTRB2 DBF4 DENR DLD DPT DR1 DYNC1LI2 EBP ERG FAM114A2 FAM149A FAM234B FOSL1 FOXJ3
GADD45A GHR GNAS GUCY1A2 HNRNPL LRCH1 PIGB PNLIPRP2 PPP1R17 PTBP2 PTPRC RARB RFX5 SLC37A4 SPR SQSTM1 ST3GAL6 TEDC2 TWF2 WASF3

Set: CPC005 A375 24H-ki 8751-10.0
